Organism: Homo sapiens
Source: Enrichr library LINCS L1000 Chem Pert
Set type: genes differentially expressed after treatment with a drug or compound
Resource: https://clue.io/

Up-regulated or higher (21):
TM4SF1, NSDHL, CDC14A, OXA1L, ERBB3, CASP6, CHERP, ADRA1A, MARS1, DYRK1B, BMP1, CEP76, EMG1, PARP2, PPP2R5B, IL16, NOTCH1, DUSP6, ZNF821, PPIA, AOC3

Down-regulated or lower (48):
ABCA5 ADAR ADCK2 AGRN APOC4 ARHGEF7 ASGR2 ATG3 BCAT2 C2 C6orf62 CD8B CDC14B CELSR1 CEP68 CLU DKK3 DLEC1 EDEM3 EHMT1 ENPP1 ENSA ERAP1 EXT2 FAM149B1
FDFT1 FXYD5 GCAT HLF HLTF HSPG2 HUNK HUS1 ITCH KCTD5 LEPR LILRA6 MIA2 NOP14-AS1 NR0B1 NRG1 PLEKHH3 PPWD1 QTGAL RAC2 RRN3 RTN2 TCERG1

Gene list: CPC005 A549 6H-prozac-10.0
